Organism: Homo sapiens
Source: Enrichr library RummaGEO DrugPerturbations 2025
Set type: genes differentially expressed after treatment with a drug or compound
Resource: https://rummageo.com/

Up-regulated or higher (128):
ABCA1, ABHD2, ACER3, ADAMTS18, AGPS, AKAP9, ANKRD50, AP3D1, ARIH1, ATP7A, BARD1, BPGM, BSG, BTBD1, BUB3, CACNB2, CAPZA2, CHD3, CHPF2, CHST15, CIAPIN1, COL4A5, COL4A6, COTL1, CREBZF,
CSNK1G2, DNAJC5, EEF2, ERCC6L, EXOSC3, FAM120C, FAM199X, FGD1, FN1, GASK1B, GNL3L, GPX4, GSTK1, GTPBP8, HAPSTR1, HCFC1R1, HDGFL3, HOMER2, IDH1, IGFBP2, INO80D, IQSEC2, JPT2, KLHL25, LIPG,
LMNB2, LPCAT3, LRATD2, LRFN4, LUC7L, MDFIC, METTL4, MMP15, MPP3, MREG, MRPS25, NCAPG2, NDC80, NDUFB10, NDUFB11, NDUFS1, NECTIN1, NONO, NRP2, NTHL1, NUB1, NUDT19, PA2G4, PAPSS2, PARP12,
PCDH10, PCNX4, PIKFYVE, PLK2, PLXDC2, PPA2, PRTFDC1, PSMD1, PTEN, PTPRN2, PTPRS, RAMAC, RHBDF1, RPL37A, RPS6KA3, RSL24D1, RTN1, SEC11A, SERINC5, SIN3A, SKP1, SLC16A14, SLC16A2, SLC39A12, SLC4A2,
SLCO5A1, SMC1A, SNX12, SPTLC2, SQLE, SRPX2, SRRM2, STUB1, SUGP2, SYNE2, SYNM, TADA3, TAF1, TAF2, TCF25, TCF7L1, TFE3, THUMPD3, TMEM154, TNS2, TSR2, TUBA4A, WARS1, WDR1, WDR12,
YES1, ZC3H13, ZNF589

Down-regulated or lower (211):
DTX3L, LARS1, TNFAIP3, EGFR, NDST2, INPPL1, EIF3M, RHOBTB1, DDX50, VCL, KIFBP, NRBF2, PTGES2, REEP3, SGPL1, UHMK1, CTNNA3, NAA15, PARP14, TFAM, JMJD1C, NRDC, CUEDC2, GHITM, CISD1,
CDK6, PSD3, ZSWIM8, TSPAN11, IPMK, CLCC1, PUS7L, RPS10-NUDT3, ERCC6, OXCT1, BNIP3L, ARHGAP22, CPNE8, SERINC1, SLC25A3, TP53, UTRN, RRBP1, LRRC20, GARS1, DENND5B, FREM2, HERC4, ZFAND4, COX15,
CREM, UQCRC1, MAPK8, ATM, NOLC1, ADO, DHX9, ARID5B, ACTR1A, CCAR1, TET1, ZCCHC24, LATS1, SIRT1, DDX17, SUPV3L1, UST, INTS1, ZNF248, CSNK2A2, SAR1A, SGMS1, HINT3, ZNF33B, SLIT3,
PARG, ANXA7, LAMTOR1, EIF4EBP2, NIM1K, HNRNPF, TYSND1, UBE2D1, ALDH18A1, TSPAN14, TAX1BP1, TP53BP2, DNM1L, GRID1, VSTM4, SPG7, ZNF365, PYGB, PRXL2A, SFXN3, CHST3, ANXA11, CUL7, OGDHL, TPR,
SH2D3C, SETD7, FAT3, MACF1, TRIM8, CUL2, NRP1, MACROH2A2, ACAP2, REV3L, DNAJC1, PTCHD4, CSTF2T, RPL7L1, CCNY, PCBD1, ATP10D, USP54, ZWINT, FAM107B, PPA1, RUFY2, CPNE5, RASSF4, BEND7,
PDCD11, NCOA4, SEC24C, TMX4, ATG12, LGR4, LIN7C, RC3H2, PLAU, CREB5, DDX56, RNF130, SPTBN2, TUFM, NES, SFTPA2, AP3M1, NT5C2, TIMM23, CSGALNACT2, NUDT3, TM9SF3, PARD3, WASHC2A, ZNF32,
SCD, DNAJC12, LZTS2, NUCKS1, HNRNPH1, GANAB, PCYT1A, FRAS1, TCP1, TSPYL1, CCDC6, WBP1L, MICU1, ZNF25, FLNA, CAMK2G, SEMA5A, PHB2, OGA, CDS2, DNMBP, NHSL1, BORCS7, PALD1, CCSER2,
ECHDC1, GOLGA4, CRELD1, KAT6B, MPDU1, HNRNPH3, FGD4, PPRC1, TSPAN5, ZNF37A, MMS19, GAN, SEPTIN11, BMS1, PPP3CB, DNA2, WASHC2C, NUMA1, ZMIZ1, NDUFB8, ADAM12, FZD8, XPO5, POLR3A, NCAM1,
TAC4, FAM168A, ZNF33A, LDB2, RPS24, CDK1, PGAM4, LAMA2, AIFM2, VPS26A, UBE2H

Gene set: GSE249544,GSE249637 9 V 2 TEMOZOLOMIDE HUMAN
Study: GSE249544, GSE249637
